Gene set: CRCGN015_MCF10A.WT.HP_24H:G07
Species: Homo sapiens
Database: Harmonizome dataset Carcinogenome Chemical Perturbation Carcinogenicity Signatures
Description: 2-chloroacetophenone 101.98 um perturbation at 24 h in MCF10A.WT.HP (Carcinogenome)
Set type: small molecule perturbation
Association: gene-small molecule perturbation associations by differential expression of gene following small molecule perturbation
Measurement: gene expression by L1000 assay

Increased expression (14):
- UBQLN2 (ubiquilin 2)
- EDEM1 (ER degradation enhancing alpha-mannosidase like protein 1)
- TXNRD1 (thioredoxin reductase 1)
- TGFB3 (transforming growth factor beta 3)
- EAPP (E2F associated phosphoprotein)
- COL11A1 (collagen type XI alpha 1 chain)
- ID2 (inhibitor of DNA binding 2)
- CTNNAL1 (catenin alpha like 1)
- HBA1 (hemoglobin subunit alpha 1)
- TLCD3A (TLC domain containing 3A)
- WIF1 (Wnt inhibitory factor 1)
- VGLL4 (vestigial like family member 4)
- MBIP (MAP3K12 binding inhibitory protein 1)
- ANAPC10 (anaphase promoting complex subunit 10)

Decreased expression (17):
VAT1 ITFG1 THAP11 HMG20B NPDC1 YME1L1 TRAPPC3 PACSIN3 SLC25A46 TSPAN4 SLC35F2 DNM1L YARS2 VPS35 MRPS15 VPS28 MVP
